Organism: Homo sapiens
Source: Harmonizome dataset CMAP Signatures of Differentially Expressed Genes for Small Molecules
Set type: small molecule perturbation
Association: gene-small molecule associations by differential expression of gene following small molecule perturbation
Measurement: gene expression by microarray

Increased expression (100):
ABCC6, AKAP13, AKR7A3, ALAD, ALG12, ARFGAP1, ARHGAP35, ARID4A, ATP11A, BCORL1, BRINP3, CACNB3, CASP9, CBLB, CCNG2, CDC14B, CDR2L, CEACAM6, CEMIP2, CIC, CLDN4, COBLL1, CORO1A, CUL7, CYP1A1,
DNAJB2, DOHH, DTNA, DUSP4, EFNA1, EIF3M, ENC1, EPB41L5, EPHA4, EPHB3, FBXL18, FKBP8, GADD45A, GAREM1, GRAMD2B, GRB7, GUSBP3, HIF1AN, ID1, ID3, IER2, IL1R1, ING1, KCNN4, KDM4A,
KLHL24, LGALS8, LIN7A, LPIN1, LPP, LYN, LYPD3, MAFG, MAN1A2, MAP4, MBNL2, METTL5, MIR22HG, MLLT3, OSGEPL1, PIK3R3, PLCH1, PLPP3, PMP22, PPP1R3C, PRMT2, PTBP3, R3HCC1L, REPS2, RFNG,
RNMT, SENP6, SERPINB1, SIRT3, SLC2A10, SMARCC2, SMPDL3B, SOAT1, SQSTM1, STK17B, STK25, STRN3, SYTL2, TFPI, TLN1, TNRC6B, TRA2A, TRIM2, TSPAN5, UFL1, USF2, USP12, VAMP4, WIPI1, WWTR1

Decreased expression (99):
PDZK1 CEBPA GJA1 URB2 RAI14 LRFN4 MINDY3 RPL23AP7 IRX4 RNF25 IER3 SNHG20 FOXC1 TIMM22 SLC16A6 SACS KAT2A TWNK LRIG1 DBR1 TMEM268 MAP6D1 XBP1 TESK1 QTRT2
WDR3 ZNF239 ANKEF1 DCK RRS1 FHL2 BACE1 GTPBP3 POLR1G SLC9A1 MAPKAPK3 PLEKHJ1 ZBTB24 EEIG1 PCNX4 PEX11A MEX3C CXCL12 ERCC5 TOLLIP DIP2A TSKU CEP83 RAB17 STC2
RBBP8 DKFZP586I1420 MAP3K3 KLF10 AMPD2 EGR3 RESF1 PUS1 PRR7 FABP5 RAPGEFL1 ITGA6 ANKRD28 C14orf132 CBFA2T3 NMRK1 CCNJ IKZF5 ZNHIT6 TMEM39A IGFBP6 CLK1 PRSS23 SMAD7 SLC25A15
RHOBTB1 IRF7 MYBL1 TMA16 RAP1GAP2 CYP26A1 RALY CCND1 NPY1R RASGRP1 SLC16A2 HSPB8 ZNF84 NRIP1 E2F6 TPBG ZNF675 SIAH2 RCL1 IGFBP4 FJX1 FBXO46 USP5 MYC

Set: fulvestrant-1076
